Organism: Homo sapiens
Source: Enrichr library HDSigDB Human 2021
Set type: gene signatures collected for Huntington's disease research
Resource: https://www.hdinhd.org/

Genes (34):
RDX, F8A3, DNAJB1, CPNE5, EARS2, HTT, PLEKHA2, PDE4D, LZTS3, CAMKK1, ANKRD63, MYL4, HSPA1A, DNAJB5, CHPF, PDP1, STARD8, GPT, CHUK, PRRT3, CAMKK2, APOE, CRYAB, SHC2, F8A1,
F8A2, RTN4R, WFS1, SDF2L1, BSCL2, ITPR1, SYNPO, HSPA1B, MAST3

Gene list: Down-regulated Proteins In Cortex Of 10 Mon HD Q175 Mice Vs Q20 PXD005485
